Organism: Homo sapiens
Source: Harmonizome dataset NIBR DRUG-seq U2OS MoA Box Gene Expression Profiles
Set type: drug perturbation
Association: gene-drug perturbation associations by differential expression of gene following drug perturbation
Measurement: gene expression by RNA-seq

Increased expression (3):
RPL34, KLRC3, TIMM8B

Decreased expression (1):
- TPTEP2-CSNK1E (TPTEP2-CSNK1E readthrough)

Gene list: AF-41-BY55_0.1uM
Dose=0.1uM, Diethylstilbestrol, Chloride Channel Blockers;Estrogen Receptor (ER) Agonists targeting ESR1, ESR2 (Novartis, 448537)
Link: https://pubchem.ncbi.nlm.nih.gov/compound/448537
